A549 TRIAMCINOLONE ACETONIDE 10NM 24H
Homo sapiens, Enrichr library Sciplex Drug Perturbation Signatures 2025

Set type: genes differentially expressed after treatment with a drug or compound
Resource: https://jaspar.elixir.no/

Up-regulated or higher (499):
DSTN, HSPG2, MUC1, TUT4, ATP1A4, SNX27, EDEM2, RUSC2, CDC42EP3, AHNAK2, PRKAG2, HIPK2, ESRRA, SEC31A, CHCHD3, BLVRB, EVL, PFN1, FTH1, MPRIP, PARK7, ANGPTL4, CDKL5, AFF1, SLC9A7,
SCNN1A, TRAM2, TMEM43, SHC1, TMEM59, KIAA0232, PTPRN2, NFIA, GPR135, MRTFA, SCFD1, LRBA, ALDH3B1, PPA1, WSB1, ACTN4, HECTD1, DPYD, COL4A5, CAPN2, NAV2, ATP2A2, HERC4, CIDEC, DSCAM,
CDH17, PTPRJ, SOCS6, ESYT2, C1R, TSC22D1, FOSL2, TMEM135, HMGCS1, USP53, TPM2, GIPC1, PLPP1, TJP3, TBC1D2B, SLC2A14, EPB41L4B, VPS72, FCHO2, FAM222B, NDUFV1, CAMSAP2, TRIP12, NFKBIA, PEPD,
EEA1, AMBRA1, SAMD12, CAV1, TFCP2L1, TRIO, ELP6, SPTAN1, GAREM1, KRT8, FOXO3, FARP1, TBC1D5, PPP1CB, SLC25A12, ITGA3, EPB41, CFLAR, MT2A, SPECC1, TPR, PTPRG, CHCHD10, ATP5F1E, HSD11B2,
UQCC1, SLC7A7, TNRC6B, SLC38A2, MEGF9, MBNL1, WDR59, PUM3, KLHL29, SDK2, DNHD1, CREBBP, RHOBTB3, CTNNB1, SERPINA3, TTLL10, SAMD4A, TMEM164, ERRFI1, CCNI, BNC2, CLASP1, HELZ, TSC22D3, ABTB3,
FAM193A, DIAPH2, HPGD, GSN, CYP4F3, SERPINE1, ARHGAP24, MBOAT2, ALCAM, MTDH, B4GALT5, PXDN, MARK3, ITGB4, WWC1, MED12, UBE3C, SLC45A4, HGSNAT, ASCC2, VCL, PTPRM, EMP2, FGG, BICDL1,
ENO1, BID, NFE2L1, THRAP3, SMIM44, CST2, SNRPA1, STK39, ABHD2, COBLL1, CDS2, RPL38, ATP6V0D1, BICC1, PSME4, NUDCD3, KRT81, PPIP5K2, LIMCH1, SOS1, ASCC1, PSD3, AKAP12, ATP10A, DNAJC11,
GPC6, RAB11FIP3, CD38, MAGED1, HMOX2, FZR1, UGDH, KLHDC4, AGPAT3, ABHD3, MMP28, TBC1D8, ADGRG2, CALM1, IQGAP2, CUL3, CAPRIN1, MNAT1, HCFC1, COL4A4, GCC2, FPGS, TOP6BL, XPO6, ARFGEF1,
ANPEP, VMP1, TGFBR1, STAT3, FGD4, ODF2, NRCAM, PROC, MAPKAP1, PPP1R14B, VSTM2L, YBX3, UBE2E2, STAT1, IL6ST, ATL3, SRGN, DGKH, TOM1L1, ADGRG6, TBC1D2, KANK2, PPARGC1B, MAP4K4, TLN1,
CEMIP2, PARD6B, SMIM14, ARRB1, BCL2L1, ZYG11B, CALD1, ST3GAL1, PON2, CARS2, HSPB1, ATP5F1B, SYBU, ABLIM2, RRBP1, PDXK, BBLN, MTX2, LRRC23, ITPKC, PCDH9, ATOSA, RCOR1, RDX, GRHL2,
CHKA, RBM20, CCND3, LRRFIP1, MYO9A, PIAS1, S100A10, DNAJC15, ANXA1, UBE2G2, ZNF644, LDOC1, CPLANE1, MALRD1, DHCR7, NIBAN2, FGA, NNMT, MGST1, CUEDC1, TRAM1, RAB6A, RALGAPB, TGM2, BCAS4,
HECTD4, IFT54, ZBTB20, FGB, RSU1, LASP1, PDZD2, TMSB10, CSPP1, C3, BTG1, PDZD8, RAB11FIP1, DCBLD2, CHD9, ZNF251, ENTPD6, EMP1, HGD, SCNN1B, PROCR, PDCD6IP, MAOA, EIF2AK3, RNF10,
PKP2, TPI1, ESR1, FAM43A, DYNC2I1, CDC42BPA, SCMH1, SYNE2, GREB1, CDC42BPB, CYP3A5, CDC42SE2, ADAM9, PLXNC1, TNS3, IQGAP1, NEDD4, P4HA1, TTC7A, PTK2, PPFIA1, GLDC, CCDC80, ABHD12, STOM,
MLXIP, KLF6, EGFR, BIRC3, IGFBP4, ERLIN2, AHNAK, WBP1L, GRAMD4, CAMK1D, FSTL3, EHD2, GOLPH3, HPCAL1, WNK1, C1S, FLNB, CPEB4, TCP1, NEDD4L, RARB, PDK4, SETX, ADGRL1, SKAP2,
ERGIC1, EP400, CEP70, DHCR24, AVPI1, CPM, TMTC3, NBEAL2, BAZ2A, DENND4C, KPNA6, AKAP13, LEPROT, IL6R, RNF145, UBAP1, CHORDC1, MFGE8, LAMB3, MYOF, SEC63, BMERB1, ADD3, FKBP5, TBC1D14,
WDR20, FRMD3, PUDP, TP53I3, SNX4, PIK3R1, CORO2A, VGLL4, HINT1, TCEAL4, PPL, ALDH1A1, GOLGA2, BCL9L, SEMA3C, ADRA1B, EIF2AK4, KRT7, BMS1, ABTB2, DNAAF9, GLIS3, PACSIN2, BCL6, ATP5F1D,
F2R, VWA8, LDHA, ITM2B, NEBL, STIM1, TRERF1, P4HA3, PHF20, RPUSD3, OTULINL, ZNF655, PTP4A2, CCNY, TNS4, FGD6, CYTH3, PYGB, GALNT18, EPB41L4A, SLC16A5, DOCK4, BFAR, GLS2, MACO1,
NDUFS4, ANXA8L1, MBNL2, OTUD7B, ETF1, COX7C, USP9X, RPH3AL, ARPC5, LDLR, MMAB, GREB1L, ANXA2, NARS2, SUCLG2, B4GALT1, SNX29, VEZT, SHROOM3, PCNX1, SRSF10, RHOT1, PLEKHA7, JAK1, TASOR2,
AKR1C2, SRGAP1, DCAF7, OPN3, AGAP9, EFNA5, TOM1L2, SLC25A16, ANKRD11, NAA25, MYCBP2, ZFP91, PHLDB2, GOLPH3L, NAMPT, MYEOV, ZNF609, PPM1B, TRIB3, EYA4, DLC1, IGF2BP1, CTPS1, CD59, DHRS3,
SNX8, ST3GAL5, ITSN1, SLC2A1, CEBPD, CAV2, ACACB, DAPK1, TMCC1, KIAA1217, DDIT4, GTF2IRD1, MGAT5, RPL4, ACSL1, STARD13, KRT18, LDHB, COX7A2, FASN, CYB5A, UQCRC2, P3H2, MTPN

Down-regulated or lower (499):
RPS6, ATP1B1, NR3C1, GARRE1, AP2B1, OSBPL3, PRR11, RNPS1, CMIP, CTDSPL, BASP1, FAF1, SMC5, PDE7B, NPAS2, LRMDA, APP, PLCB1, FANCA, UACA, TUBA1B, RBFOX3, HIBADH, FTL, CLIP2,
SH3PXD2A, CNOT10, KIAA1549, NFE2L2, QRICH1, GMDS, BAZ1A, GPRIN3, CD44, DDB2, SQSTM1, AHI1, YWHAE, XPO1, EBF1, FAM107B, GBE1, PDE8A, PARD3, RFWD3, SENP6, KMT2A, SMG1, MMS22L, PDS5A,
HMGA1, NSD1, ASXL1, MINK1, SLC23A1, AP3B1, ENOSF1, EIF1, SLC12A2, PCNX2, NBEA, ROCK2, UBE2D2, EIF4G3, SPAG9, FILIP1, MACROD2, TXN2, SACS, SMARCA1, TFPI, BLM, CENPP, ZNF518A, TNFRSF10B,
TXNRD1, TESC, CKAP5, POLR1A, RPL28, TMEM65, WWOX, TRAPPC9, GCLC, NCOA3, SHLD1, CSE1L, ARL4C, AUTS2, NUP107, HNRNPU, ASPM, GALNT15, SOS2, CNTN1, ZNF704, CALU, ACACA, RBFOX2, PHF3,
PBX1, POLK, UBE2G1, S100A11, AGFG1, RORA, UBL4A, SMOX, RPS6KA3, NCAPG2, NSD2, P3H4, POLA1, CERS6, TBL1X, HACD3, MUSK, CDK6, MED13L, CATSPERB, RGS17, CDK13, MYO10, PRKDC, GPD2,
CHD1, HSPA4, CFH, LRP10, VCP, HSPD1, HIP1, ABCC3, IGSF11, SLTM, SMC6, SIPA1L3, EXT1, TMOD3, TBK1, CD81, SIPA1L1, MTUS1, MFHAS1, LAMB1, DENND1A, SSH2, CNKSR3, CAMK2D, GART,
EXOC6B, CEP128, VRK1, MTCL1, FBXO11, JUP, FNBP4, TMPO, TPX2, NFAT5, TOP2A, PAFAH1B1, AOPEP, PDE1C, BCAS1, SYT1, ECT2, NQO1, CBX5, SLC1A5, NCAPD2, CAPNS1, SMAD3, TGIF1, FN1,
FHIT, AGAP1, CD46, SMAD6, AKT3, ADAM17, UBA2, SEC23A, BRIP1, DST, PPIB, AATF, FDPS, EEF1D, CLDN2, PHGDH, NUP160, ANKRD17, RICTOR, TKT, EPHX1, KATNBL1, LTBP1, AKR1C1, RBL1,
SCD, KLHL5, RHOBTB1, CYP24A1, RALGAPA1, OPHN1, BICD1, HSP90B1, SH3KBP1, SFSWAP, AVL9, NRG1, FANCI, USP32, MASTL, CLIP1, SLC35F3, KMT5B, PRELID2, AKR1B10, IGFBP3, LGR4, EML4, PNN, DHDDS,
PIBF1, NEB, PHC3, BSG, ABCC2, ATE1, PLD5, MED13, RIN2, LARP1, KIF11, ZNF43, ERMP1, CENPF, RAD51B, ST6GAL2, MORC4, ARHGAP11B, LMNA, KIFC3, BRCA1, PLCH1, RPL32, PTEN, PDIA5,
SNAP25, LITAF, TBC1D15, ARFGEF2, NHSL1, SLC39A11, MCU, RAB10, ZSWIM6, SHTN1, ZNF346, FBXL20, MTHFD1L, SCAF8, DENND4A, RHPN2, KYNU, CNTNAP3B, BABAM2, AKR1B1, ASPH, SMOC1, ITGB1, FNDC3B, SBNO1,
EXOC6, GAPDH, EHBP1, WRN, BMPR1B, EIF5B, PTAR1, SLC6A6, RPS11, PTGR1, MYO1D, MCM8, VASP, PTDSS1, SHANK2, UVRAG, KPNB1, RNF24, WDHD1, MAP7, TTC28, ALDH3A1, FAM168A, GULP1, MCM4,
GPX2, BAZ1B, PAWR, DEGS1, MUC5AC, TBL1XR1, DNAJC1, CCDC138, MORF4L1, JMJD1C, PCED1B, DDX42, NHS, FYCO1, SND1, NT5C3A, ARID1B, SMG6, MPG, SPATS2, LRP8, GNAS, USP37, WDFY3, DENND5B,
TP53, UHRF2, PLEKHH2, PHTF1, EVA1C, ZFP36L2, POU2F1, TPT1, SP3, CPLX2, PRPF8, PKP4, VPS35, N4BP2L2, HJURP, STK32B, HSP90AB1, ABR, ST8SIA4, PMEPA1, KAT6A, PDE10A, CACNA1D, ATAD2, TUBD1,
ROBO1, OSBPL10, CA12, PPP6R3, ERC2, CTNNA1, PRKCA, MAP3K20, IPO9, PDE4B, IMMP2L, SRRM2, DNAJC5, ERC1, CEACAM6, IFT81, DOCK5, SLC35B4, SH3D19, AQR, ARF4, PLAUR, PRKACB, IGF1R, ARIH1,
IPO7, LRP5, SRC, GABRB3, KTN1, LPGAT1, PTGS2, THSD4, NOSTRIN, PDE4D, TANK, DOCK1, USP3, GOLM1, ATG7, PRDX1, KIF1C, BIRC6, FANCC, AXL, SLC22A23, CACNA2D1, BRD4, GLG1, CXCL5,
MED27, ABCC1, NCOR1, GRAMD1B, PLA2G4A, EGLN1, TCF7L2, NUCKS1, SEPTIN9, ATP2B1, CTCF, SMC4, SLC7A11, SMAD2, RNF19A, LARGE1, TUBGCP5, TACC2, KIAA0319, PHF21A, CCND1, PLEKHA5, ANXA4, KANK1, MYO1E,
MYADM, PDLIM5, PYGL, CYB5B, TP63, METTL16, TUBB, STIP1, RPLP1, ETFA, MKI67, CCDC91, PCMTD1, NCOA7, UPF2, RFX3, GFPT1, FCGBP, FOSL1, KIF13A, CYP2S1, MYO18A, PKM, TCF12, KPNA2,
FTO, EPAS1, RPS16, LIN9, TTC19, CFAP44, DNMT3A, BMP6, LRIF1, RBM47, PDIA6, BLTP2, ARHGAP26, NF1, CLASP2, GCLM, PRC1, DYNC1H1, GPCPD1, TGOLN2, BMPR1A, PPARG, GSR, STT3B, ZRANB3,
TM4SF20, TNRC18, AGR2, R3HDM1, PLEKHA6, P4HB, MDM2, GPATCH8, RAPH1, ORAI2, CLTC, CUX1, DNAJC2, GRB2, GNAQ, CSGALNACT1, WDPCP, DOCK10, WDFY1, TNPO1, TANGO6, MUC5B, DCAF1, CLU
